# GSE249544,GSE249637 8 V 7 TEMOZOLOMIDE HUMAN

Organism: Homo sapiens
Source: Enrichr library RummaGEO DrugPerturbations 2025
Set type: genes differentially expressed after treatment with a drug or compound
Resource: https://rummageo.com/

Up-regulated or higher (376):
DPYSL2, ERCC6, DNA2, CCT2, DCUN1D1, CUX1, DHX9, LRRTM3, RASSF4, SELENON, YWHAQ, CD81, PALD1, MAVS, PI4K2B, ZNF248, CSTF2T, UHMK1, COL4A1, ALMS1, MAN1C1, IP6K1, ZNF33B, PPP1R12A, AKAP6,
FAM13C, COL16A1, KIFBP, CCT6A, BMS1, KCTD3, ZFAND4, ZNF22, SAR1A, RTKN2, SVIL, ARMC1, ACSS3, PPA1, SLTM, SGMS1, PHC3, CHURC1, TRIOBP, PBLD, PHLDA1, CACNB2, CERS2, UBE2H, TMED9,
LMO3, HKDC1, VPS26A, NDUFB9, RAB18, PCDHGC3, RALGAPA2, TBL1XR1, WDHD1, ARGLU1, SGPL1, ANK3, CAMKK2, C1D, TMBIM6, MAP1B, CBX3, ZDHHC20, PHYH, DDX17, VEZT, ITGB1, KIF5B, PCM1, PARG,
HNRNPF, CDK2AP1, ANKLE2, ACBD7, STIM1, SLC38A2, CNOT12, RSU1, COL13A1, BIVM, ARPC2, DAG1, TMEM120B, NRP1, MTPAP, TOR1AIP2, RAB21, TIAM1, EGR2, CREM, ACOD1, GNS, ABL2, LAMC1, GALNT10,
GTF2H3, PARD3, COA1, ARID5B, WASHC2A, TFAM, IAH1, EFNB2, AVL9, HIPK2, SUPV3L1, CUBN, ARHGAP22, CCAR1, DENND5B, ENAH, HACD1, SLC25A16, SAR1B, AGAP6, WASHC2C, REEP3, INSIG1, DPP4, SSX2IP,
SFTPA2, ATP13A3, CSGALNACT2, EPC1, CAV1, SYNE2, COL1A2, WASL, TRIB2, PCDH17, SRGAP1, AMPD3, DDX50, NDUFB2, USP37, NKAIN3, KLHDC10, SESN3, COMMD3-BMI1, PSD3, TENT5A, LARP1, ZC3HAV1, SEPTIN7, HERC4,
MAPK8, ZNF37A, EIF4A2, PIP4K2A, CUL2, IPO9, MSRB2, PIP4K2C, FRS2, DOCK4, PDE1C, RBM23, E2F7, SNX13, FAF2, FGFR1, SOAT1, MAPK1, KLHL42, MLC1, RUFY2, SLC16A9, IFRD1, RAB10, SLC7A8,
PLXDC2, EIF4EBP2, CDK1, XPOT, CELSR1, STON2, EIF3D, MCM7, CCDC50, ERAP2, STAM, DDR2, ZNF644, TAOK3, UBE2D1, RNF10, HNRNPH1, MTHFD1, OSBPL8, APOL6, BIRC6, TMBIM1, PRR14L, NRBF2, ZNF25,
COL6A1, DTX3L, ARL5B, DNAJC1, PANK2, RPP38, CEP350, ABI1, CCNT1, YME1L1, ANKRD26, SS18L1, IVNS1ABP, DKK1, ADO, SH3GLB1, TNIK, CLSTN2, CHST3, PANK3, OGDHL, CCNY, COMMD3, EPS8, CS,
IGFBP5, KIAA1217, BNIP3L, JOSD1, LSM5, ADAMTS14, NSD1, TMED8, TACC1, CBX5, RRM1, DNMT3A, CLCC1, IPO5, MGLL, IPMK, MASTL, MYCBP2, SPOCK2, FAM168B, ZNF512, LRP10, HSPA2, FRMD4A, DDX56,
PCBD1, ADSL, TM9SF1, NAP1L1, RTN1, CUL4A, NID1, JMJD1C, SUN2, VIM, SLC39A12, NDUFS1, SMARCC2, NUP107, SHMT2, NRSN2, CISD1, NEBL, NTS, MLLT10, MYH9, NEMP1, CPM, DST, PHF19,
TYSND1, HNRNPH3, BAMBI, ZWINT, ZEB1, GNG12, ZNF32, FZD8, CCDC7, TIMM23B, TSPAN9, RHOBTB1, CCDC6, NIBAN1, AGXT, RPS10-NUDT3, MTSS1, KDM5A, SRSF9, CIPC, PRTFDC1, TIMM23, TMEM26, DDX41, DESI2,
CNOT9, PRKCI, NCOA4, CENPF, ATP2B1, RAPGEF6, FMN2, ENDOD1, NMNAT2, SFMBT2, FAM111A, RHOBTB3, ZNF365, SIRT1, ZNF33A, COLGALT2, EIF4G2, CDC25B, NFKB1, FAM20B, NLGN1, NIN, LRRC20, SUMF2, NOTCH2,
SPRY4, ELOVL5, ZNF487, GCN1, CSNK2A2, ZNF800, TAC4, GPR158, DNAJC12, SBF1, SMTN, VCL, ARHGAP21, FBXO7, ANAPC16, CHSY3, WAC, ARHGAP12, ACBD5, CALU, SKIDA1, MON2, ASAH2B, NUP98, ATXN7L3B,
PRRC1, PTPRZ1, STAT2, TMPO, THNSL1, CDC42BPA, DEPP1, IL15RA, DPYD, GLUL, KIF21A, COL4A2, DUSP6, SLC38A1, ATRN, PLPPR5, AUTS2, TET1, CADPS2, MED13L, ASXL2, CTSB, ENC1, STARD4, KLF5,
TPR

Down-regulated or lower (59):
PDZD4, PTOV1, PHPT1, NFATC3, AP2S1, PIK3R2, RAD51C, NETO2, GYS1, FBXO22, CSNK1G1, FAM107B, ACOX1, PKM, VCAN, TCHP, ACLY, MARCHF6, ZNF91, TAOK1, RPS6KB1, JAM3, TCF7L2, TIGAR, AGAP1,
TRPM3, H3-3B, SNX1, BAX, STT3B, SPPL2A, TLK1, GDF15, FKBP10, CNKSR3, TOB1, GATAD2A, EIF2AK4, SPG21, STRN4, RGMA, TMOD2, VPS35, CCNI, EXOG, RPS16, DYNC1LI2, PPP2R1A, BUB1B-PAK6, ZNF827,
ATP6V1A, C12orf57, GPBP1, USP7, RRM2B, ZNF423, ARNT2, PQBP1, ADGRG1

Study: GSE249544, GSE249637
